Gene set: Radicicol
Species: Homo sapiens
Database: Enrichr library LINCS L1000 Chem Pert Consensus Sigs
Set type: genes differentially expressed after treatment with a drug or compound
Resource: https://maayanlab.cloud/sigcom-lincs/#/Download

Up-regulated or higher (246):
SLC3A2, GPC3, TMEM268, CACYBP, RSRC2, DNAJB2, TMEM41B, CREB3L2, UFM1, ASNS, TDP2, RTCA, ALDH1A1, DNAJC3, RPN2, CCT4, ATG4A, HDLBP, FKBP14, MLLT11, PSMD1, RGS2, SLC7A11, CLU, SLC35B1,
ATF7IP2, HTATIP2, PSAT1, ABCC4, PDIA6, PSMD14, TARP, MRPL18, HSP90AA1, HSPA6, NEBL, STATH, TXNRD1, COBL, CBR3, LIMCH1, JMJD6, DKK1, DNAJB4, HERPUD1, IL1R2, FXR1, MFAP3L, HYOU1, INHBE,
DDIT4, DENND1B, SEC16A, P4HA2, KDELR3, HSPA2, TBC1D4, HSPA1L, ADM, AVPI1, SEL1L, SAR1A, EIF2AK3, P3H2, SLC2A3, WIF1, ABCC1, MAGT1, ZNF473, ADGRG2, HSPD1, PDIA3, HSPH1, QPRT, RND3,
KLHDC10, HSPA5, TSPYL5, BAG2, ADCY7, MMADHC, SLC12A7, PCDH9, HSP90B1, COL2A1, RGCC, PDIA4, VPS54, ZNF91, HSPB8, CAVIN1, ZC3HAV1, YPEL5, PPP1R3C, KIAA0232, TNNC1, AKR1C2, ATF5, SARAF, DNTT,
CYB5R2, ELF5, CTSL, SEC63, SEC13, AKR1B10, S100P, KCNJ2, DNAJB6, LMAN2L, HSPA4L, DNAJA1, CKS2, IL33R, GFPT1, UFD1, NME4, ETNPPL, HMOX1, GTF3C3, NKX3-1, SLC7A5, SLC31A1, COL5A2, STIP1,
CRYZ, SULT1A1, UCHL1, PTP4A1, SERP1, ARF1, SOD1, EPHX1, NFAT5, NUCB2, HSPA4, UBB, GCLM, ANKMY2, TMEM97, HSP90AB1, MTCH1, USPL1, IFRD1, OSER1, CHORDC1, TGFBI, CCT2, TPD52L2, EGF,
SERPINH1, FAM114A1, CES1, PTGES3, KRT13, AKR1C3, PRRC1, CD14, HMGCS1, CTH, RCN1, CRELD2, CANX, AQP3, MANF, HSPB1, ZNF165, CRYAB, PPP1R15A, AUTS2, DNAJB1, ZSCAN31, CRISP3, NXF1, MSMO1,
FTH1, TCP1, CHAC1, DERL2, HSPA9, OLFML3, ME1, CAP2, MBOAT7, PRKD2, UGDH, DDIT3, MSMB, SRPRA, HSPA8, TSPAN13, ABHD4, NUDT9, BID, SNX3, SLPI, KIF5B, CALCOCO2, ST13, PLOD1,
SDF2L1, BIN1, SLIT2, GABPB1, SRPRB, GABARAPL1, ADI1, PGC, OSBPL2, BAG3, P4HA1, FOXC1, AKR1C1, NMT1, HSPA1A, STC2, KRT19, COBLL1, ACSL3, PIR, RAPGEF2, CASP7, GOT1, PCBD1, RABEP2,
CD163, RYBP, ATP2C1, TBX3, ODC1, FKBP11, AURKA, ZBTB38, KEAP1, ATF4, FOLR1, SPR, USP47, HSPE1, DNAJB9, RRBP1, TM9SF3, XPOT, PDZD8, CAPN6, AHSA1

Down-regulated or lower (246):
ABHD17A, ACADM, ACTG2, ADAMTS1, ADARB1, ADCY1, ADIPOQ, ADRB2, AKAP1, AKAP12, ALDH1A3, ALOX5, AMDHD2, AMIGO2, ANKRD10, APEX1, APOD, APOLD1, APPBP2, AREG, ATP5F1D, ATXN1, BIRC3, C2CD5, C3,
C7, CAMK2N1, CAPN3, CARHSP1, CCDC85B, CCN1, CCN3, CCNE2, CD9, CDC20, CDC45, CDC7, CDCA4, CDK14, CDK2, CDKN1B, CEACAM5, CENPU, CHN2, CIRBP, CLDN3, CLK2, COL14A1, CRIP1, CRIP2,
CRYBG1, CST6, CSTA, CXCL14, DCK, DCT, DDB2, DHFR, DIP2C, DNM3, DNMT1, DPM3, DPYSL3, DUSP4, DUSP6, DUT, E2F5, ECI1, EGR3, ELK3, EML3, EREG, ESR1, ETHE1, F12,
F2R, F2RL1, F3, FABP4, FABP5, FAM216A, FEZ1, FOSB, FOXG1, FOXN3, FXYD6, GAP43, GATM, GEM, GINS1, GJB3, GOLGA8A, GOLGA8H, GPD1L, GPM6A, GPX4, GREM1, GRIA2, GRIK2, HADH,
HAUS4, HCFC1R1, HDAC9, HES1, HLF, HMGA2, ID1, ID2, ID4, IER3, IFI27, IFIT1, IFITM1, IKBKE, IL1A, IMPDH2, INHBA, IRS1, ISG15, ITGB4, JAG1, KLF6, KLHDC2, LAMTOR2, LGALS1,
LGALS3, LIF, LRIG1, LRRC17, LSM7, MARCKS, MARCKSL1, MCM3, MCM4, MCM6, MCUB, MGLL, MGP, MMD, MMP7, MRPL15, MT1H, MT1X, MT2A, MTHFD1, MTMR11, MX2, MYBL1, MYC, NDUFB1,
NDUFS7, NFKBIA, NIPSNAP2, NMU, NR2F1, NREP, NT5E, OSBPL10, OSBPL8, OXLD1, PAFAH1B3, PAN2, PAQR4, PCNA, PCSK1, PDK4, PDLIM3, PEG10, PHLDA1, PIM1, PITPNC1, PLAGL1, PLAT, PLAU, PLGRKT,
PLIN1, PLN, PLSCR1, PLXDC1, PNMA1, PNMA2, POLD4, POLE2, PRIM1, PRKAR2B, PRKCD, PRSS21, PRSS3, PTGS2, PTPN12, PXMP2, PYCARD, REG1A, RELB, RFTN1, RGS13, RNF144A, RPL36, RRS1, SCD5,
SCNN1A, SERPINB2, SERPINB9, SERPINE1, SERPINE2, SH3BGRL, SLC25A24, SLC37A4, SMAD7, SORL1, SOX11, SOX4, SOX9, SPG11, SPRR1B, SPTSSA, SRPX, TAGLN2, TCFL5, TFF1, TFF3, TFPI2, THBS1, TIMM9, TIPARP,
TKTL1, TLE1, TM2D1, TM4SF1, TM7SF2, TMEM126B, TMEM158, TMEM43, TMOD1, TNC, TP53I3, TPSB2, TRIM9, TRPC1, TSC22D3, TSEN2, VCAN, VSNL1, WEE1, ZFP36L2, ZFPM2
